Organism: Homo sapiens
Source: Enrichr library RummaGEO DrugPerturbations 2025
Set type: genes differentially expressed after treatment with a drug or compound
Resource: https://rummageo.com/

Up-regulated or higher (851):
ABCD2, ABCG4, ABHD15, ABI3BP, ACSF2, ACSM1, ACTN2, ACTN3, ADAM15, ADAMTS6, ADAR, ADGRB2, ADGRB3, ADGRG5, ADGRL2, ADM2, AFF2, AGBL1, AIM2, AK9, ALDH1B1, ALDH9A1, ALPK2, ALPL, AMPH,
ANKHD1, ANKRD18A, ANKRD20A1, ANKRD29, ANKRD33B, ANKS6, ANP32E, AP1S3, APOBEC3B, APOBEC4, AREG, ARHGAP32, ARHGAP8, ARHGEF28, ARID5A, ARL15, ASCL5, ASH1L, ASMTL, ASPH, ASPHD2, ATF6, ATOH1, ATP2B4, ATP8B2,
ATP8B3, BAIAP2L1, BARX1, BCAS4, BCL2L11, BCL6B, BCL9, BCORL1, BEND4, BLVRA, BMAL1, BMP5, BMP8B, BRWD3, C11orf87, C12orf75, C17orf107, C1orf115, C1orf21, C1orf226, C3orf52, C3orf80, C4orf33, C4orf54, CACNA1G,
CACNG5, CACNG7, CACNG8, CACYBP, CADM1, CALCA, CALCB, CAMK1G, CAMK2G, CAMSAP2, CAPN13, CARHSP1, CBLN1, CCDC148, CCDC169-SOHLH2, CCDC181, CCDC3, CCNA1, CCNB3, CCNYL1, CCSER1, CD163L1, CD200R1, CD40, CD47,
CD74, CDC14A, CDC42BPG, CDC73, CDH4, CDH9, CDIN1, CDON, CECR2, CELF3, CEP120, CEP350, CES1, CGN, CHD1L, CHEK2, CHI3L1, CHML, CHRDL1, CHRFAM7A, CHST6, CILK1, CILP2, CLCN4, CLDN10,
CLDN6, CLSTN1, CLSTN2, CMTM8, CNGA3, CNNM2, CNNM4, COASY, COL10A1, COL21A1, COL24A1, COL27A1, COL8A2, COL9A2, CORO6, CRABP2, CRACR2B, CRB1, CREB3L1, CREG1, CRHR1, CRHR2, CRLF1, CRYBG2, CRYBG3,
CTAGE6, CTNND2, CTRB2, CTSF, CYP19A1, CYP2J2, CYP2R1, CYP2U1, CYP4V2, DAPL1, DARS2, DCAF6, DCC, DCLK3, DDX3Y, DENND1C, DENND3, DENND4B, DEPDC7, DGKK, DISC1, DLX4, DMAP1, DNAAF3, DNAH14,
DNAH17, DOC2A, DOCK6, DPF3, DPH6, DPM3, DPP10, DRC11, DTNB, DUOX1, DUOX2, DUSP9, EBF3, ECHDC3, EDA, EDEM3, EFNA3, EFNA4, EGFL7, EGFR, EGLN3, EIF1AY, EIF4EBP2, ELL2, ELOVL2,
EML2, EML6, EN2, ENPP4, ENPP5, EPB41, EPB41L4A, EPB41L4B, EPHA4, EPHB2, EPHX3, EPOP, EPOR, EPS8L1, ERBB4, ERICH3, ERVV-1, ESRRG, ESYT3, ETNK2, F11R, FAM124A, FAM149A, FAM20B, FAM81A,
FBLN2, FBXO2, FCHO1, FECH, FGFR4, FGFRL1, FHIP1A, FIGN, FIRRM, FKBP5, FLT4, FMNL1, FMO4, FMO5, FNDC1, FOXO4, FRAS1, FRMD4B, FSTL5, FZD5, GABBR1, GABRB2, GABRD, GABRQ, GALNT14,
GALNT17, GALNT18, GATAD2B, GCA, GCSAM, GDF11, GGACT, GKAP1, GLB1L2, GLCCI1, GLDC, GLIS1, GLRX2, GLUL, GLYATL1, GMPR, GNB1L, GNG7, GOLGA8A, GOLIM4, GON4L, GPC6, GPHRA, GPR157, GPR161,
GPR4, GPR63, GPRIN3, GPSM2, GRAMD1C, GREM2, GRHL1, GRHL2, GRID2IP, GRIK4, GRIN2B, GRIN3B, GSDME, GUCY1B1, GXYLT2, H1-0, H2AZ2, H2BC21, H2BC26, H3C13, H4C15, HABP4, HACD1, HAPLN3, HAPLN4,
HBA1, HDAC1, HDAC9, HEMK1, HES7, HFM1, HLA-B, HLA-C, HLA-DMB, HLA-DOA, HLA-DQB2, HLA-F, HOOK1, HOXC13, HOXD13, HPCA, HS3ST4, HS3ST5, HSFX1, HYCC1, ICA1, ICAM5, IGF1R, IGFBPL1, IGSF11,
IGSF8, IGSF9, IKZF2, IL16, IL17RA, IL17REL, IL1RAP, ILF2, IMPA2, INKA2, INTS3, IPMK, IPO9, IQSEC1, IRF3, IRX1, ISG20L2, ITIH5, ITPR1, ITPR2, JCAD, KAT2B, KAZN, KCNA10, KCNA3,
KCNB1, KCNC3, KCNC4, KCND2, KCND3, KCNG1, KCNH3, KCNH4, KCNJ10, KCNJ4, KCNJ8, KCNJ9, KCNK12, KCNK13, KCNK15, KCNK9, KCNN2, KCNN3, KCNQ1, KCNQ3, KCNS3, KCNT2, KCP, KDM1B, KDM4C,
KDM5B, KDM5D, KHDC4, KHDRBS2, KIAA0319, KIAA1614, KIF12, KIF14, KIF17, KIFC2, KISS1R, KIT, KLHL14, KLHL5, KLHL8, KLK10, KLKB1, KMT2C, KREMEN1, KRTAP10-1, KRTCAP2, L3MBTL3, L3MBTL4, LAMA1, LARGE2,
LDAH, LDB2, LDHD, LGALS9, LGALS9C, LHX9, LIN7A, LLGL2, LMOD1, LMX1B, LPIN1, LRAT, LRP2, LRRC8B, LRRN1, LRRN3, LSM8, LTA4H, LTBP4, MACROD2, MAGEA8, MALT1, MAMLD1, MAN1A1, MAOA,
MAP2K6, MAP3K15, MAP4K2, MDM4, MEF2D, MEI4, MEIS2, METTL25B, MFNG, MFSD2A, MGARP, MGAT5, MGST3, MIB1, MICB, MITF, MLXIPL, MMEL1, MMP1, MMP9, MPC2, MPP7, MPZL1, MRPS14, MSTN,
MSTO1, MTCL1, MYBPC1, MYH14, MYH15, MYO5B, MYO6, MYOZ3, MYZAP, NAB1, NAV1, NAV2, NAXE, NBEA, NBPF1, NBPF10, NBPF11, NBPF15, NBPF8, NCALD, NCAM2, NCEH1, NDRG3, NECAB2, NEDD4L,
NEK7, NETO1, NEU4, NEURL1B, NFASC, NHSL1, NIM1K, NIT1, NKD2, NKX6-1, NKX6-2, NLGN4Y, NLRC3, NME7, NMU, NOS1AP, NOTUM, NPTN, NRCAM, NRG3, NRGN, NRTN, NT5DC1, NUDT6, OC90,
OGDHL, OLIG2, OMA1, OPN5, OR10D3, OR13J1, OR2AK2, OR2H2, OR2L13, OR2L3, OR8B2, OR8B3, OR8D1, OSBPL3, OTULINL, P2RY1, PABPC1L2A, PACSIN1, PAIP2B, PALS2, PAQR6, PAWR, PBX1, PCDH10, PCDH11Y,
PCDHGA1, PCNX4, PCP4L1, PDCL, PDE1A, PDGFRL, PDLIM5, PFKP, PHF21B, PHKB, PHOSPHO1, PIGM, PIK3C2B, PIK3C2G, PIK3R5, PIP5K1A, PITPNM1, PKD1L1, PKP2, PKP4, PLA2R1, PLAAT1, PLCB3, PLCD1, PLCD3,
PLCG2, PLEKHA6, PLEKHG4, PLEKHH2, PLPP2, PLS1, PNMA2, POGK, POGZ, POLD1, POLE, POP5, POTEE, POTEF, POTEI, POU2F1, POU3F2, PPARGC1A, PPARGC1B, PPFIA4, PPIAL4H, PPIC, PPM1L, PPOX, PPP1R12B,
PPP1R14A, PPP1R15B, PPP2R5A, PPP4R4, PRAME, PRCC, PRELP, PRKAA2, PRKAB2, PRKCB, PRKCG, PRKCSH, PRKD2, PRL, PRMT8, PRND, PROB1, PRODH, PRPF40B, PRRC2C, PRRT1, PTER, PTPMT1, PTPN13, PTPN3,
PTPRF, PTPRG, PTPRU, PWWP3B, PXK, PYGO2, RAB29, RAB39A, RAB3B, RAB3IP, RAD51B, RADIL, RADX, RALGPS2, RASD2, RASGEF1A, RASGRF1, RASGRP2, RBM20, RBM8A, RCOR1, REEP6, RELCH, RERG, RFLNB,
RFPL2, RFX6, RGL3, RGS16, RGS2, RGS4, RGS7BP, RGS8, RGS9BP, RHOF, RIIAD1, RIPK3, RIPOR2, RNF2, RNF212, RO60, ROBO1, RORB, RPS27, RPS4Y1, RSPO3, RUMY4, RYR1, SALL4, SAMHD1,
SAP30L, SATB2, SAXO2, SCLY, SCML1, SCML2, SCN1A, SCN4A, SCN8A, SCPEP1, SEC14L2, SERPINI1, SERTM1, SETDB1, SEZ6L, SFMBT2, SFT2D2, SGCZ, SH2D5, SHB, SHISA7, SHKBP1, SIK2, SIN3A, SIRAL2,
SKIDA1, SLAMF8, SLC16A11, SLC19A2, SLC24A4, SLC25A27, SLC25A44, SLC29A1, SLC29A2, SLC29A4, SLC2A4, SLC30A3, SLC38A10, SLC39A11, SLC40A1, SLC43A1, SLC46A3, SLC4A11, SLC4A8, SLC5A4, SLC6A17, SLC7A1, SLC7A10, SLC7A3, SLC8B1,
SLCO4A1, SLIT3, SMAD9, SMG7, SMIM24, SMPDL3B, SMYD3, SNTG2, SNX27, SOAT1, SORL1, SOX13, SOX3, SP9, SPAG4, SPATA46, SPDYE2B, SPECC1, SPICE1, SPMIP8, SPON2, SRY, SSBP2, SSC4D, SSTR2,
STAC2, STAT4, STUM, STX3, STX6, STXBP2, STXBP5L, SUCO, SUDS3, SUSD4, SVIP, SWT1, SYPL2, SYT9, SYTL1, TADA1, TARS2, TAS1R3, TBC1D2, TBL1Y, TC2N, TCAF2, TCF20, TDRKH, TEAD3,
TENM4, TESC, TET1, TEX15, TFB1M, TFEB, TGFB1, THEM6, THEMIS2, TIAM1, TIPE3, TIPRL, TJP3, TLR5, TMCC2, TMEM132C, TMEM243, TMEM255A, TMEM54, TMEM8B, TMPRSS15, TMSB4Y, TNNI3, TNNT1, TOX2,
TP53I11, TPM3, TPMT, TPR, TRADD, TRAM1L1, TRIM7, TRMT1L, TSEN15, TSEN54, TSPAN33, TSPEAR, TSPO, TSPYL5, TXNIP, UBE2E2, UBE2Q1, UBE2T, UCK2, UGT2B4, UGT3A2, UGT8, ULBP2, ULBP3, ULK4,
UMAD1, UNC13B, UNC5D, UPP2, USH2A, USP2, USP28, USP44, USP9Y, UTY, VIPR1, VPS13A, VPS72, VWA5B2, VWA7, VWDE, WASF1, WASF3, WDR72, WHRN, WSCD1, WWC3, XPR1, YBX2, ZBED6,
ZBTB18, ZBTB37, ZBTB7B, ZCCHC14, ZCCHC2, ZDHHC11, ZDHHC11B, ZFP3, ZFY, ZFYVE28, ZMAT4, ZNF117, ZNF215, ZNF217, ZNF281, ZNF367, ZNF439, ZNF44, ZNF516, ZNF518B, ZNF532, ZNF558, ZNF560, ZNF687, ZNG1F,
ZYG11A

Down-regulated or lower (694):
ABCA1, ABCA8, ABHD14A, ABLIM1, ACOD1, ACOT2, ACP2, ACTR3C, ADAMTS1, ADAMTS5, ADAMTS9, ADAP1, ADARB1, ADH5, ADI1, ADM, AGBL4, AGO4, AHI1, AHNAK, AKAP9, ALDH1A1, ALDH1A3, ALG10B, ALG13,
ALOX15, AMOTL2, ANKRD10, ANKRD36B, ANKRD44, ANXA1, ANXA2, ANXA3, AP1S2, AP5S1, APOL2, APOL4, AQP7, AQP7B, ARHGAP1, ARHGDIG, ARHGEF10L, ARHGEF17, ARMC3, ARMCX1, ARMCX4, ARNT2, ARSD, ATL3, ATN1,
ATP8A2, ATXN7L2, AVEN, B3GALNT1, B4GALT2, BBS4, BCL11B, BCL7C, BET1L, BEX3, BLTP3A, BMAL2, BMP1, BMP6, BMP7, BRPF3, C11orf68, C1QTNF3, C1QTNF5, C1RL, C4A, C5orf15, C5orf63, CAB39L, CABLES1,
CACNA1B, CACNG2, CALB2, CALM2, CALR, CAND2, CAPN1, CAPN2, CAVIN3, CCDC136, CCDC180, CCDC43, CCDC8, CCDC80, CCN2, CCN3, CCND1, CCNDBP1, CCNL2, CCNO, CCZ1B, CD164, CD200, CD24, CD46,
CD63, CDC20B, CDH8, CDHR1, CDK2AP1, CEBPZOS, CENATAC, CFAP46, CFAP52, CFAP65, CFI, CHD3, CHRM2, CHST14, CHST3, CIMIP1, CIMIP2B, CLIC1, CLIP1, CMTM5, CNRIP1, CNTN6, CNTNAP1, CNTNAP3, COL14A1,
COL20A1, COL23A1, COL26A1, COL2A1, COL4A1, COL4A2, COL4A5, COL4A6, COL5A2, COL9A3, COMT, CORIN, CPXM1, CRLF2, CROCC2, CRPPA, CRTAP, CRTC1, CSDE1, CSF1, CTNNB1, CTNND1, CTPS2, CUEDC1, CUL7,
CXCL14, CXXC1, CYB5D2, CYBA, CYFIP1, CYP27A1, CYP7B1, DACT2, DAGLA, DBH, DBNDD1, DCTD, DCTN6, DCX, DDX17, DDX39B, DDX3X, DDX43, DDX5, DHRS3, DKK1, DLEC1, DLG5, DNAAF1, DNAH1,
DNAH9, DNAJB13, DNAJC7, DOCK7, DRC1, DRC4, DRC8, DTX4, DUSP6, DYSF, ECPAS, EDNRB, EFNB3, EGFL8, EHBP1, EIF2D, EIF2S3, EIF3C, ENO4, EPC1, EPHA2, EPPK1, ERAP1, ERBB2, ERCC6L2,
ESYT1, ETV3L, FADS2, FAIM, FAM120A, FAM163A, FAM24B, FAM90A11, FAM90A20, FAM90A24, FBN1, FBN3, FBXW4, FCGRT, FGF1, FKBP10, FKBP9, FLCN, FLOT2, FOXB1, FOXJ1, FOXN2, FREM1, FRMPD2, FSCB,
FZD6, G6PC3, GAD1, GALC, GANAB, GANC, GARNL3, GBE1, GDF3, GFRA2, GFRA3, GJA1, GKN1, GLG1, GLYCTK, GNA14, GNG2, GNG3, GPR107, GPR83, GPR84, GPRIN2, GPX7, GRIA1, GRIK5,
GRM4, GSTM1, GSTP1, GSTT1, GTF2IRD2B, GTF3C6, GTSF1, GYG2, H1-1, H6PD, HDAC7, HECW1, HEG1, HGSNAT, HLCS, HOXA3, HOXA4, HOXA5, HOXA6, HOXB3, HOXB4, HOXB5, HOXB6, HOXB7, HOXB8,
HOXC4, HTR2A, HYDIN, HYI, ICAM1, IER3, IFIT3, IFITM1, IFITM3, IGFBP4, IGFBP7, IKZF4, IL13RA1, INHBB, INTS6L, IQCJ, IRAK1, IRF9, ISLR2, ISM1, ITGB3, ITGB8, ITPKB, ITPRID2, ITPRIPL2,
KAT6B, KAZALD1, KCNMA1, KCTD15, KCTD7, KEAP1, KIAA1549, KLHDC8B, KLHL15, KLHL3, KLHL35, KRT8, LANCL2, LASP1, LASP1NB, LDLRAD4, LEPROT, LGALS3BP, LGI4, LHX5, LMNB2, LOC102724023, LRFN5, LRP5, LRP8,
LRRC34, LRRC46, LRRC61, LRRC75B, LRRIQ3, LTBP3, LZTS2, MACF1, MACROH2A2, MAGED1, MAGEH1, MAGEL2, MAMDC2, MAML3, MAP2K1, MAP3K19, MAP4, MARCHF4, MARCKS, MARVELD1, MATCAP1, MATN2, MAU2, MCIDAS, MDGA1,
MDGA2, MED24, MEPCE, MEST, MFSD6, MGMT, MICAL3, MICALL1, MMP14, MMP15, MORF4L2, MPDU1, MPPED2, MPZ, MROH7, MRPL49, MSN, MTHFD1L, MTMR2, MTUS1, MXRA5, MYC, MYD88, MYL6, MYO18B,
MYO3A, MYOF, N4BP2, NAP1L3, NCS1, NDFIP1, NDN, NDUFA7, NEK11, NEK9, NGEF, NLGN3, NLGN4X, NLRX1, NNAT, NPIPA9, NPIPB6, NPPC, NPRL2, NPTX1, NRBP1, NRBP2, NRSN2, NSMAF, NUDT4,
NWD2, NXF2, OGA, OGT, ONECUT3, OR13H1, P3H4, P4HTM, PABPC5, PAPPA, PARP14, PARVA, PBLD, PCBD1, PCBP4, PCDHA6, PCDHGA10, PCDHGA3, PCDHGA6, PCDHGB6, PDCD4, PDGFA, PDHX, PDLIM2, PEG10,
PEG3, PER2, PFKL, PGAP3, PHETA2, PHLDB1, PITPNM2, PIWIL1, PLEKHA4, PLEKHG5, PLOD3, PLSCR3, PLTP, PLXNB3, PMFBP1, PMS2, POMGNT1, POU5F1, PRAC2, PRDM11, PRDX5, PRKACB, PRKAR1B, PRKX, PSMD5,
PSMG3, PTCHD4, PTPN20, PTPN9, PTPRA, PTPRN2, PUDP, QNG1, RAB32, RAB34, RAB38, RAB43, RAB9B, RABEP2, RARB, RASA4, RASSF9, RBBP7, RBM25, RBM39, RBP1, RCAN1, RCBTB2, RCC1L, RCC2,
REC8, REEP1, RELN, REPIN1, REV3L, RGPD1, RGPD2, RHOB, RHOBTB1, RHOJ, RHOXF2, RIMS1, RIPPLY3, RNF145, RPL7L1, RPS6KA4, RSPH1, S100B, SALL2, SANBR, SCARA3, SCCPDH, SCN2A, SEMA3B, SEMA3C,
SEMA4C, SERF1B, SERPINB6, SERPINB8, SERPINH1, SETD9, SEZ6, SGCE, SH3BP2, SHANK2, SIM1, SIX5, SLC16A14, SLC16A6, SLC22A5, SLC24A4, SLC2A10, SLC30A4, SLC35D1, SLC37A1, SLC38A1, SLC39A13, SLC5A6, SLC5A7, SLC6A2,
SLC6A20, SLF2, SMAD1, SMAD6, SMIM18, SMYD2, SNCG, SNRPN, SNTB1, SNURF, SNX33, SOAT2, SOCS2, SOCS3, SOX8, SP140L, SPARC, SPARCL1, SPATA18, SPATA20, SPEF1, SPHKAP, SPIN3, SPOCK2, SPRY1,
SPRY2, SPRYD3, SQSTM1, SREK1, ST8SIA3, STEAP2, STOX1, STPG2, STS, SUCNR1, SUOX, SUSD1, SV2B, SV2C, SYAP1, SYDE1, SYT16, SYT5, TAFA3, TAFA5, TAPBP, TARBP1, TAX1BP3, TBC1D15, TBL2,
TCEAL1, TCEAL4, TCEAL6, TCEAL7, TCEAL9, TCF25, TCP11X2, TDG, TEF, TEKT1, TFAP2B, TGFBR3, THNSL2, THSD4, THUMPD3, TIE1, TIMCC, TIMP1, TIMP3, TIRAP, TK2, TLCD3B, TLL2, TLN1, TM4SF1,
TM4SF18, TMEM117, TMEM132D, TMEM132E, TMEM164, TMEM178A, TMEM231, TMEM62, TMEM87A, TMEM92, TMPRSS5, TMX4, TNFSF12, TNS3, TOM1L2, TP53I3, TPM1, TPM4, TPPP3, TRIM22, TRIM61, TRIM8, TRIP6, TRPC3, TSPAN11,
TSPAN6, TSPYL2, TTC39A, TTR, TUBG2, TVP23A, TXLNG, TXNDC15, TXNDC5, TXNRD2, UBA1, UBE2Q2, ULK2, ULK3, UNC79, URGCP, UROD, USP11, USP17L1, USP17L2, USP17L4, USP17L7, USP51, USP9X, VMP1,
VPS39, VPS52, VWA3A, WASHC1, WDR13, WDR38, WDR45, WDR86, WNK2, WSB1, XCL1, YPEL4, ZBTB38, ZBTB4, ZC3H7B, ZDBF2, ZDHHC4, ZFX, ZIM2, ZMYND11, ZNF208, ZNF229, ZNF248, ZNF280D, ZNF33A,
ZNF33B, ZNF503, ZNF536, ZNF543, ZNF561, ZNF582, ZNF662, ZNF676, ZNF710, ZNF714, ZNF728, ZNF729, ZNF736, ZNF827, ZNF844, ZNF99, ZRSR2, ZSCAN26, ZXDA

Gene list: GSE187006 0 V 1 VALPROIC ACID HUMAN
Study: GSE187006
